Gene set: Rimonabant (Hydrochloride)_HCT15
Species: Homo sapiens
Database: Harmonizome dataset Tahoe Therapeutics Tahoe 100M Perturbation Atlas
Description: Rimonabant (Hydrochloride) perturbation in HCT15 cell line (Tahoe Therapeutics)
Set type: drug perturbation
Association: gene-drug perturbation associations by differential expression of gene following drug perturbation
Measurement: gene expression by RNA-seq

Increased expression (100):
- DSCAM (DS cell adhesion molecule)
- GBE1 (1,4-alpha-glucan branching enzyme 1)
- AHNAK (AHNAK nucleoprotein)
- PRELID2 (PRELI domain containing 2)
- IMMP2L (inner mitochondrial membrane peptidase subunit 2)
- CTNND1 (catenin delta 1)
- MYH9 (myosin heavy chain 9)
- LRBA (LPS responsive beige-like anchor protein)
- KDM4C (lysine demethylase 4C)
- RAD51B (RAD51 paralog B)
- RERE (arginine-glutamic acid dipeptide repeats)
- N4BP2L2 (NEDD4 binding protein 2 like 2)
- ZNF292 (zinc finger protein 292)
- SMYD3 (SET and MYND domain containing 3)
- TNFRSF10B (TNF receptor superfamily member 10b)
- TMTC2 (transmembrane O-mannosyltransferase targeting cadherins 2)
- ZNF638 (zinc finger protein 638)
- KIAA1217 (KIAA1217)
- SEC31A (SEC31 homolog A, COPII component)
- OGA (O-GlcNAcase)
- SDC4 (syndecan 4)
- TBC1D22A (TBC1 domain family member 22A)
- CSNK1A1 (casein kinase 1 alpha 1)
- ANKRD11 (ankyrin repeat domain 11)
- VCL (vinculin)
- AGAP1 (ArfGAP with GTPase domain, ankyrin repeat and PH domain 1)
- EIF4B (eukaryotic translation initiation factor 4B)
- MYL6 (myosin light chain 6)
- WDR26 (WD repeat domain 26)
- EEF1A1 (eukaryotic translation elongation factor 1 alpha 1)
- ZFAND3 (zinc finger AN1-type containing 3)
- RPL4 (ribosomal protein L4)
- ANKRD36 (ankyrin repeat domain 36)
- EP300 (EP300 lysine acetyltransferase)
- SMC5 (structural maintenance of chromosomes 5)
- YEATS2 (YEATS domain containing 2)
- CCNG2 (cyclin G2)
- EIF3A (eukaryotic translation initiation factor 3 subunit A)
- TXNRD1 (thioredoxin reductase 1)
- PDE4D (phosphodiesterase 4D)
- GIGYF2 (GRB10 interacting GYF protein 2)
- NPM1 (nucleophosmin 1)
- VMP1 (vacuole membrane protein 1)
- CTNNA1 (catenin alpha 1)
- MCL1 (MCL1 apoptosis regulator, BCL2 family member)
- HNRNPA2B1 (heterogeneous nuclear ribonucleoprotein A2/B1)
- VPS13B (vacuolar protein sorting 13 homolog B)
- TMF1 (TATA element modulatory factor 1)
- SAMD4A (sterile alpha motif domain containing 4A)
- YME1L1 (YME1 like 1 ATPase)
- PATJ (PATJ crumbs cell polarity complex component)
- GPBP1L1 (GC-rich promoter binding protein 1 like 1)
- CALU (calumenin)
- RB1CC1 (RB1 inducible coiled-coil 1)
- LUC7L2 (LUC7 like 2, pre-mRNA splicing factor)
- GNAI3 (G protein subunit alpha i3)
- HNRNPU (heterogeneous nuclear ribonucleoprotein U)
- TRIP12 (thyroid hormone receptor interactor 12)
- WDR33 (WD repeat domain 33)
- RBM26 (RNA binding motif protein 26)
- PNISR (PNN interacting serine and arginine rich protein)
- SFPQ (splicing factor proline and glutamine rich)
- KRT8 (keratin 8)
- GALK2 (galactokinase 2)
- PLAUR (plasminogen activator, urokinase receptor)
- ATXN1 (ataxin 1)
- BTBD9 (BTB domain containing 9)
- METTL15 (methyltransferase 15, mitochondrial 12S rRNA N4-cytidine)
- CSDE1 (cold shock domain containing E1)
- CDK19 (cyclin dependent kinase 19)
- PMM2 (phosphomannomutase 2)
- NEBL (nebulette)
- WWC2 (WW and C2 domain containing 2)
- MED13L (mediator complex subunit 13L)
- ANK3 (ankyrin 3)
- CELF1 (CUGBP Elav-like family member 1)
- ANKRD12 (ankyrin repeat domain 12)
- JMJD1C (jumonji domain containing 1C)
- AFDN (afadin, adherens junction formation factor)
- XRN1 (5'-3' exoribonuclease 1)
- AEBP2 (AE binding protein 2)
- SRSF4 (serine and arginine rich splicing factor 4)
- SUPT5H (SPT5 homolog, DSIF elongation factor subunit)
- RRM2 (ribonucleotide reductase regulatory subunit M2)
- HIVEP2 (HIVEP zinc finger 2)
- MON2 (MON2 regulator of endosome-to-Golgi trafficking)
- CEP112 (centrosomal protein 112)
- ESRP1 (epithelial splicing regulatory protein 1)
- MAP2K1 (mitogen-activated protein kinase kinase 1)
- CEP95 (centrosomal protein 95)
- MYO1D (myosin ID)
- CEP192 (centrosomal protein 192)
- MBD5 (methyl-CpG binding domain protein 5)
- TAF1 (TATA-box binding protein associated factor 1)
- RAB1A (RAB1A, member RAS oncogene family)
- ZFC3H1 (zinc finger C3H1-type containing)
- BTAF1 (B-TFIID TATA-box binding protein associated factor 1)
- NBAS (NBAS subunit of NRZ tethering complex)
- UTRN (utrophin)
- HDAC8 (histone deacetylase 8)

Decreased expression (100):
GAPDH, PTMA, NDRG1, P4HB, HSP90AA1, LOC112694756, TMSB10, ENO1, RPL35A, PABPC1, FTL, ERO1A, FTH1, RPS6, RPLP0, EEF2, RPS8, HMGA1, HSP90B1, TPT1, EGR1, TUBA1B, RAB7A, HSPD1, KPNB1,
KRT19, LMAN1, RBPJ, PDIA3, P4HA1, S100A9, MT2A, TPI1, PKM, ACTG1, HILPDA, LDHA, FAT1, TOP2A, RPLP1, YBX1, BRD2, MORF4L2, PFN1, RPL11, TXNIP, ESYT2, WDR45B, DLG1, RPL8,
SLC2A1, TUBB, RPS14, POTEF, RPS2, RPL34, S100A6, GNAS, SLC2A3, PPDPF, RACK1, LMNA, RPS13, CCND1, ZCCHC7, ARF1, LLGL2, PHLDA1, RPS5, NUCKS1, IFITM3, FAM162A, PTGES3, PA2G4, TUBB4B,
PFKFB4, RPS19, NCOR1, IARS1, RPS24, TMBIM6, VDAC1, FOSB, CLDN7, LRPPRC, EIF4A1, ASNS, PRDX2, MAP1LC3B, DNAJA1, CADPS, EIF4G2, GNPDA1, ERRFI1, GOLGA4, HLA-A, ANKRD37, TAPBP, SERBP1, BZW2
